Organism: Homo sapiens
Source: Enrichr library LINCS L1000 Chem Pert Consensus Sigs
Set type: genes differentially expressed after treatment with a drug or compound
Resource: https://maayanlab.cloud/sigcom-lincs/#/Download

Up-regulated or higher (246):
CP, BCKDHA, TEX10, SDAD1, AUTS2, PFKM, UGT2B28, ARHGEF10, CD27, MT1G, KDM5D, LARP7, IMMT, CEACAM1, IDO1, SYNE2, ATP2A2, EPHX2, LONP1, ATP6V1D, GRK5, MMP9, NOTCH1, CDC5L, DNASE1L3,
YME1L1, G0S2, GNE, CYP2A6, TIMM17B, TRAT1, LRIG1, FGFR1, HOXB2, CLU, BIN1, NGRN, FASN, NEBL, IKBKE, NANS, CYP4B1, CAST, CRIP2, REV1, PUS3, UBAP2, C7, TIMM9, MCOLN1,
CDC42EP3, SEC14L1, SUV39H1, DCPH1, MUC5B, MAL, COL18A1, NFATC1, IL16, CHI3L1, ZEB1, TRIM32, DUSP2, CDH6, RFTN1, NUP85, BTG1, TOP2A, CD1B, SOD3, ADIPOQ, CD82, SNCAIP, CRNKL1, NHERF1,
MME, GNMT, IGF1R, ZNF544, SPOCK1, PGGHG, FBXO21, ZNF212, CENPE, HMGCS2, TFF3, ZNF264, RRS1, AP5M1, CYP1A2, TXNRD2, PVALB, HBB, AQP3, IDH2, FXYD2, FOXC1, BCAM, GOT1, APEX1,
ISG20, ACTC1, CNPY3, CD74, CYB5A, HMG20B, ALDH6A1, KLHL21, CXCL13, CHAC1, SLC10A1, CD48, ALDH1A1, MIOS, ATP6V0E2, FARP1, ASPM, SRC, KAZN, LRPPRC, FBLN5, HLA-DRA, TNFAIP2, MSMB, SEMA4C,
COL2A1, RPS4Y1, PCP4, UBE2C, ST13, CTDSPL, TFPI2, CD8A, FABP4, SCGB1D2, PLXNA2, CYP27A1, TSPAN9, CD9, CFDP1, AMOTL2, SLC7A8, PLIN1, ZNF586, ZNF93, TBC1D8, GEM, HPN, TGM2, HSPA2,
TIPARP, CXCL9, CCL19, DNAJA3, TNFSF10, NNMT, MRPS2, NUP210, PPP1R3C, OXTR, ACD, SAT1, EIF1AY, RRAS2, GUSB, DAAM1, TBC1D16, SH2B2, CCNB1IP1, TBL1X, SPDEF, IGFBP2, VTCN1, CNNM3, CASP2,
SLC26A2, EIF2S3, C6, IL1R1, OVGP1, POLR1D, EPHA2, UTP3, TXNL4B, PTGS2, ADM, SLCO4A1, RGS13, KRT23, RELN, PTPRCAP, PROM1, VPREB3, DEPP1, MS4A1, ST6GAL1, RNF115, KLK12, LTB, GBP1,
MB, EPHB2, GABRP, NR2F2, UCP2, ALDH2, FBLN1, ELOVL5, FRMD4B, EFEMP1, ERGIC2, EPHB3, GMPR, TRIM29, HSPH1, HLA-DOB, TMEM259, ZNF91, PAX5, TBC1D9, BHMT, CELF1, FMO3, CD79A, SUOX,
TCF7L1, SPRY2, TXNDC9, OXA1L, MOAP1, UPK1B, NUDT9, NRN1, SOCS1, KANK1, ASRGL1, CARMIL1, COBLL1, PRPF4, SFRP1, DKK1, LIPG, NDUFB11, SH3TC1, MRPL15, KIF11

Down-regulated or lower (245):
ABCG2 ADAMTS5 ADCY7 AGA AGAP1 AHCYL2 AHNAK AHR AKR1B10 AKR1C3 ALDOA ALG8 ALOX5AP AMMECR1 ANKMY2 ANKRD10 ANXA1 ANXA10 APPL2 ARF4 ARHGAP44 ARL14 ASS1 ASTN1 ATXN1
BAG2 BEX1 BID CA2 CAPN2 CAPZB CAV2 CCK CCL20 CD302 CD36 CD99 CDCA4 CHST11 CLEC11A CLIC1 CLIC4 CLN5 CLNS1A CLTC COL15A1 COL4A5 COL6A2 COMP CPE
CRABP2 CSPG5 CST3 CST6 CTNNA2 CTSE CX3CR1 CXADR CXCL14 CXCL8 CYBRD1 DCLK1 DCTN4 DEGS1 DHRS2 DIAPH2 DIRAS3 DMXL2 DOCK10 DOCK3 DPEP3 DPY19L1 DPYSL2 DSP DTNA
DUSP7 E2F2 EDN3 EMP3 ENC1 EPCAM F13A1 F8 FAM168A FAM169A FBXO11 FCGBP FCGR2A FCGRT FERMT1 FEZ1 FGF13 FLNA FXYD5 GAB2 GAP43 GDE1 GLIPR1 GMFG GOLGA8H
GPM6B GRIA2 GSTM3 GULP1 HEPH HK1 HMGCS1 HMOX1 HOPX HTATIP2 ID2 IGF2BP3 IGFBP3 IKZF1 IL1RAP IQGAP2 IRS2 ITGAM JAG1 KCTD12 KLF4 KPNA2 KRT19 LAIR1 LGALS4
LRRC59 LYST MAF MAFB MAN1A1 MATN2 ME2 MMD MS4A3 MS4A4A MS4A6A MSN MT1M MTMR11 MXRA5 MYO1B NAP1L2 NAP1L3 NELL2 NKX2-2 NSG1 NT5E NVL OPN3 OSR2
PAK1 PALLD PARP8 PCSK5 PDGFC PEG3 PHLDA2 PIR PLAAT1 PLAT PLAU PLGRKT PLP1 PLSCR3 PNMA2 POLR3G POSTN PPARG PPFIA1 PRDX2 PRKCA PRNP PRSS3 PSD3 PTPRE
PTPRZ1 PYCARD RAB5C RAB6A RADX RANBP9 RAP2B RCAN2 REEP5 RNASE2 RNASET2 RNF128 RNF139 RNF141 RRAS RTN3 S100A10 S100A9 S100P SATB2 SCAMP1 SCG2 SCG3 SCG5 SERPINB1
SFN SH3BGRL3 SI SLC1A4 SLC26A3 SLC39A4 SLC39A8 SMCO4 SNX10 SPCS1 SPINT2 SPRED2 SST STEAP1 STK26 SULT1A1 SULT1A2 TAB2 TAF9B TAGLN2 TCEAL2 TENT5A THAP12 THBS2 TMEM230
TMEM255A TMEM45A TOM1L1 TRAM1 TRIB2 TRPV2 TSPAN7 TXLNA UBE3C VAMP2 VCAN VDAC1 VILL VNN1 VSIG4 WASF1 WASHC4 WNT5A YWHAZ ZEB2

Set: YL-59
